Organism: Homo sapiens
Source: Harmonizome dataset NIBR DRUG-seq U2OS MoA Box Gene Expression Profiles
Set type: drug perturbation
Association: gene-drug perturbation associations by differential expression of gene following drug perturbation
Measurement: gene expression by RNA-seq

Decreased expression (1):
MAGED1

Set: AB-32-WM54_0.1uM
Dose=0.1uM, Tretinoin, Retinoid RORbeta Ligands targeting RARA, RORB, RXRG (Novartis, 444795)
Link: https://pubchem.ncbi.nlm.nih.gov/compound/444795
